Gene list: Tolcapone_KATO III
Species: Homo sapiens
Database: Harmonizome dataset Tahoe Therapeutics Tahoe 100M Perturbation Atlas
Description: Tolcapone perturbation in KATO III cell line (Tahoe Therapeutics)
Set type: drug perturbation
Association: gene-drug perturbation associations by differential expression of gene following drug perturbation
Measurement: gene expression by RNA-seq

Increased expression (100):
- LMO7 (LIM domain 7)
- MYH9 (myosin heavy chain 9)
- MUC17 (mucin 17, cell surface associated)
- PPP1R15A (protein phosphatase 1 regulatory subunit 15A)
- APLP2 (amyloid beta precursor like protein 2)
- CTNNB1 (catenin beta 1)
- TMC5 (transmembrane channel like 5)
- HSP90AB1 (heat shock protein 90 alpha family class B member 1)
- ANXA1 (annexin A1)
- FAT1 (FAT atypical cadherin 1)
- RPL19 (ribosomal protein L19)
- SPTBN1 (spectrin beta, non-erythrocytic 1)
- HNRNPA2B1 (heterogeneous nuclear ribonucleoprotein A2/B1)
- MBNL2 (muscleblind like splicing regulator 2)
- MAML2 (mastermind like transcriptional coactivator 2)
- FGFR2 (fibroblast growth factor receptor 2)
- PLEC (plectin)
- EZR (ezrin)
- VEGFA (vascular endothelial growth factor A)
- DSPP (dentin sialophosphoprotein)
- EEPD1 (endonuclease/exonuclease/phosphatase family domain containing 1)
- KRT18 (keratin 18)
- AGAP1 (ArfGAP with GTPase domain, ankyrin repeat and PH domain 1)
- CALR (calreticulin)
- ASPH (aspartate beta-hydroxylase)
- RNF213 (ring finger protein 213)
- HYOU1 (hypoxia up-regulated 1)
- SEPTIN9 (septin 9)
- SYNE2 (spectrin repeat containing nuclear envelope protein 2)
- HSP90AA1 (heat shock protein 90 alpha family class A member 1)
- NFE2L1 (NFE2 like bZIP transcription factor 1)
- SPTAN1 (spectrin alpha, non-erythrocytic 1)
- ZSWIM6 (zinc finger SWIM-type containing 6)
- HNRNPA1 (heterogeneous nuclear ribonucleoprotein A1)
- SLC2A1 (solute carrier family 2 member 1)
- PCSK5 (proprotein convertase subtilisin/kexin type 5)
- HSPA8 (heat shock protein family A (Hsp70) member 8)
- EFNA5 (ephrin A5)
- EHBP1 (EH domain binding protein 1)
- NDRG1 (N-myc downstream regulated 1)
- SLC38A2 (solute carrier family 38 member 2)
- FLNB (filamin B)
- MBNL1 (muscleblind like splicing regulator 1)
- DOCK5 (dedicator of cytokinesis 5)
- KLHL29 (kelch like family member 29)
- ITGA6 (integrin subunit alpha 6)
- ATXN1 (ataxin 1)
- HNRNPU (heterogeneous nuclear ribonucleoprotein U)
- BAIAP2L1 (BAR/IMD domain containing adaptor protein 2 like 1)
- TMSB4X (thymosin beta 4 X-linked)
- ENO1 (enolase 1)
- GCLC (glutamate-cysteine ligase catalytic subunit)
- FTL (ferritin light chain)
- PTPRK (protein tyrosine phosphatase receptor type K)
- ERRFI1 (ERBB receptor feedback inhibitor 1)
- TMTC2 (transmembrane O-mannosyltransferase targeting cadherins 2)
- AKAP13 (A-kinase anchoring protein 13)
- RPS12 (ribosomal protein S12)
- BACE2 (beta-secretase 2)
- SET (SET nuclear proto-oncogene)
- POF1B (POF1B actin binding protein)
- EEF1G (eukaryotic translation elongation factor 1 gamma)
- TNIK (TRAF2 and NCK interacting kinase)
- GULP1 (GULP PTB domain containing engulfment adaptor 1)
- ANKRD11 (ankyrin repeat domain 11)
- GOLGB1 (golgin B1)
- TPM3 (tropomyosin 3)
- HNRNPUL2 (heterogeneous nuclear ribonucleoprotein U like 2)
- NUPR1 (nuclear protein 1, transcriptional regulator)
- MACF1 (microtubule actin crosslinking factor 1)
- EIF4G1 (eukaryotic translation initiation factor 4 gamma 1)
- FRMD5 (FERM domain containing 5)
- INTS6 (integrator complex subunit 6)
- P4HB (prolyl 4-hydroxylase subunit beta)
- PCBP2 (poly(rC) binding protein 2)
- GDA (guanine deaminase)
- PKM (pyruvate kinase M1/2)
- PTPRN2 (protein tyrosine phosphatase receptor type N2)
- CMIP (c-Maf inducing protein)
- MYH14 (myosin heavy chain 14)
- EFNB2 (ephrin B2)
- TMF1 (TATA element modulatory factor 1)
- CRIM1 (cysteine rich transmembrane BMP regulator 1)
- ARHGEF12 (Rho guanine nucleotide exchange factor 12)
- ASAP2 (ArfGAP with SH3 domain, ankyrin repeat and PH domain 2)
- UBASH3B (ubiquitin associated and SH3 domain containing B)
- IMMP2L (inner mitochondrial membrane peptidase subunit 2)
- HKDC1 (hexokinase domain containing 1)
- DNAJA1 (DnaJ heat shock protein family (Hsp40) member A1)
- EIF4B (eukaryotic translation initiation factor 4B)
- GRB10 (growth factor receptor bound protein 10)
- LCN2 (lipocalin 2)
- FNDC3B (fibronectin type III domain containing 3B)
- SMAD3 (SMAD family member 3)
- SLK (STE20 like kinase)
- HUWE1 (HECT, UBA and WWE domain containing E3 ubiquitin protein ligase 1)
- PFKP (phosphofructokinase, platelet)
- EGLN3 (egl-9 family hypoxia inducible factor 3)
- TXNIP (thioredoxin interacting protein)
- RPS7 (ribosomal protein S7)

Decreased expression (100):
GAPDH, NPSR1, POTEF, CEACAM5, CEACAM6, AGR2, TPT1, S100A6, HSPA5, TMSB10, RPS21, ACTG1, HSD17B12, H1-0, RPL35A, WDR45B, PRSS3, S100A10, PPDPF, RPS24, TMEM123, S100A9, PTMA, ASNS, INSIG1,
RAB1A, GNAS, DLG1, RBM39, GARS1, ACSS2, DEK, GMDS, NUCKS1, PPIB, MYL12B, SCD, TM4SF1, ARL6IP1, RAB2A, PPARG, H3-3B, ACACA, RPL34, RPL38, B2M, SMC4, CHCHD2, CEP95, YWHAB,
ST14, PFN1, RPLP0, TAX1BP1, COG5, MDK, SLC25A5, GSTP1, CD2AP, ZFAND3, KLK10, TMPRSS4, GPX2, EPCAM, LY6E, SLC7A11, FDFT1, HLA-B, MON2, CLINT1, NECTIN2, ACBD3, THOC2, HMGB1, SAMD12,
IARS1, KPNB1, RPS5, MUC1, NPC1, KRT17, ANLN, CLDN4, HMGCS1, RPL32, ANKHD1, RPLP1, ITFG1, ZFP36L2, AP3B1, RBM25, NF1, EGR1, SLC6A14, CCNI, TFF2, LMAN1, RNF168, ACTR2, PDCD10
